Gene list: chlorpromazine-419
Species: Homo sapiens
Database: Enrichr library Old CMAP
Set type: genes differentially expressed after treatment with a drug or compound
Resource: http://www.broadinstitute.org/cmap/

Up-regulated or higher (100):
- HTR4 (5-hydroxytryptamine receptor 4)
- CD6 (CD6 molecule)
- RECQL5 (RecQ like helicase 5)
- DYNC1I1 (dynein cytoplasmic 1 intermediate chain 1)
- MYBL1 (MYB proto-oncogene like 1)
- ALDH1A2 (aldehyde dehydrogenase 1 family member A2)
- SOX21 (SRY-box transcription factor 21)
- GLG1 (golgi glycoprotein 1)
- HTR6 (5-hydroxytryptamine receptor 6)
- KIF25 (kinesin family member 25)
- TP53TG1 (TP53 target 1)
- BNIP1 (BCL2 interacting protein 1)
- NDRG2 (NDRG family member 2)
- SMOX (spermine oxidase)
- NADK (NAD kinase)
- RRAS (RAS related)
- SURF2 (surfeit 2)
- COL11A2 (collagen type XI alpha 2 chain)
- VPS39 (VPS39 subunit of HOPS complex)
- RRBP1 (ribosome binding protein 1)
- LMTK1 (lemur tail kinase 1)
- POU5F1B (POU class 5 homeobox 1B)
- LILRA6 (leukocyte immunoglobulin like receptor A6)
- HR44
- GPR3 (G protein-coupled receptor 3)
- ADRA2B (adrenoceptor alpha 2B)
- AMN (amnion associated transmembrane protein)
- PCSK7 (proprotein convertase subtilisin/kexin type 7)
- GINS3 (GINS complex subunit 3)
- PLA2G2A (phospholipase A2 group IIA)
- MADCAM1 (mucosal vascular addressin cell adhesion molecule 1)
- NPPA (natriuretic peptide A)
- CLXN (calaxin)
- HPCAL4 (hippocalcin like 4)
- POP1 (POP1 ribonuclease P/MRP subunit)
- TSC22D3 (TSC22 domain family member 3)
- TINAGL1 (tubulointerstitial nephritis antigen like 1)
- GLS2 (glutaminase 2)
- LOC100287552
- DNAH17 (dynein axonemal heavy chain 17)
- MZF1 (myeloid zinc finger 1)
- DRP2 (dystrophin related protein 2)
- NPHP4 (nephrocystin 4)
- ALDH2 (aldehyde dehydrogenase 2 family member)
- CLUHP3 (CLUH pseudogene 3)
- CHRM4 (cholinergic receptor muscarinic 4)
- LENEP (lens epithelial protein)
- IFIT2 (interferon induced protein with tetratricopeptide repeats 2)
- EPHA4 (EPH receptor A4)
- TYMP (thymidine phosphorylase)
- ADISSP (adipose secreted signaling protein)
- SUGP2 (SURP and G-patch domain containing 2)
- CANX (calnexin)
- NKIRAS2 (NFKB inhibitor interacting Ras like 2)
- SLC17A7 (solute carrier family 17 member 7)
- ZNF710 (zinc finger protein 710)
- MVB12B (multivesicular body subunit 12B)
- IDI1 (isopentenyl-diphosphate delta isomerase 1)
- PLEC (plectin)
- OAS3 (2'-5'-oligoadenylate synthetase 3)
- LZTS1 (leucine zipper tumor suppressor 1)
- SNCG (synuclein gamma)
- GSTM4 (glutathione S-transferase mu 4)
- TRAC (T cell receptor alpha constant)
- CIAO3 (cytosolic iron-sulfur assembly component 3)
- FLJ11292
- IFNA4 (interferon alpha 4)
- CLCN7 (Cl-/H+ antiporter 7)
- EMC1 (ER membrane protein complex subunit 1)
- NF2 (NF2, moesin-ezrin-radixin like (MERLIN) tumor suppressor)
- ICAM1 (intercellular adhesion molecule 1)
- APOC1 (apolipoprotein C1)
- TBXT (T-box transcription factor T)
- ITPR2 (inositol 1,4,5-trisphosphate receptor type 2)
- ITPKB (inositol-trisphosphate 3-kinase B)
- MS4A6A (membrane spanning 4-domains A6A)
- TMEM161A (transmembrane protein 161A)
- WDR13 (WD repeat domain 13)
- BBOF1 (basal body orientation factor 1)
- TNK2 (tyrosine kinase non receptor 2)
- ZNF79 (zinc finger protein 79)
- PPP1R10 (protein phosphatase 1 regulatory subunit 10)
- NAB2 (NGFI-A binding protein 2)
- PSG2 (pregnancy specific beta-1-glycoprotein 2)
- DGCR2 (DiGeorge syndrome critical region gene 2)
- SYNGR1 (synaptogyrin 1)
- CHAC1 (ChaC glutathione specific gamma-glutamylcyclotransferase 1)
- GYPC (glycophorin C (Gerbich blood group))
- DDX28 (DEAD-box helicase 28)
- PWP2 (PWP2 small subunit processome component)
- DXO (decapping exoribonuclease)
- AMPD3 (adenosine monophosphate deaminase 3)
- NES (nestin)
- KIAA0586 (KIAA0586)
- CHAT (choline O-acetyltransferase)
- SH3BP2 (SH3 domain binding protein 2)
- GGPS1 (geranylgeranyl diphosphate synthase 1)
- DAXX (death domain associated protein)
- MTSS1 (MTSS I-BAR domain containing 1)
- DUS2 (dihydrouridine synthase 2)

Down-regulated or lower (100):
- A4GNT (alpha-1,4-N-acetylglucosaminyltransferase)
- ADAMTS6 (ADAM metallopeptidase with thrombospondin type 1 motif 6)
- ARMCX1 (armadillo repeat containing X-linked 1)
- ASCC1 (activating signal cointegrator 1 complex subunit 1)
- BMAL2 (basic helix-loop-helix ARNT like 2)
- BRIX1 (biogenesis of ribosomes BRX1)
- C1D (C1D nuclear receptor corepressor)
- CASP3 (caspase 3)
- CBY1 (chibby 1, beta catenin antagonist)
- CD8A (CD8 subunit alpha)
- CDK9 (cyclin dependent kinase 9)
- CEBPA (CCAAT enhancer binding protein alpha)
- CKAP2 (cytoskeleton associated protein 2)
- COBL (cordon-bleu WH2 repeat protein)
- COMMD10 (COMM domain containing 10)
- CPOX (coproporphyrinogen oxidase)
- CRBN (cereblon)
- CSGALNACT2 (chondroitin sulfate N-acetylgalactosaminyltransferase 2)
- DBF4 (DBF4-CDC7 kinase regulatory subunit)
- DENND4C (DENN domain containing 4C)
- DLEU2 (deleted in lymphocytic leukemia 2)
- DNAAF2 (dynein axonemal assembly factor 2)
- DNASE1L1 (deoxyribonuclease 1 like 1)
- DYSF (dysferlin)
- ELF4 (E74 like ETS transcription factor 4)
- ENAH (ENAH actin regulator)
- EPM2AIP1 (EPM2A interacting protein 1)
- FBXO5 (F-box protein 5)
- FOXD1 (forkhead box D1)
- GALR3 (galanin receptor 3)
- GDAP1 (ganglioside induced differentiation associated protein 1)
- GFOD1 (Gfo/Idh/MocA-like oxidoreductase domain containing 1)
- GFPT2 (glutamine--fructose-6-phosphate transaminase 2)
- GNA14 (G protein subunit alpha 14)
- GPX2 (glutathione peroxidase 2)
- H3C8 (H3 clustered histone 8)
- HMGB3P1 (high mobility group box 3 pseudogene 1)
- ID3 (inhibitor of DNA binding 3)
- IGKV1D-13 (immunoglobulin kappa variable 1D-13)
- IREB2 (iron responsive element binding protein 2)
- JADE3 (jade family PHD finger 3)
- KCNN4 (potassium calcium-activated channel subfamily N member 4)
- KCTD13 (potassium channel tetramerization domain containing 13)
- KCTD3 (potassium channel tetramerization domain containing 3)
- KIR2DS1 (killer cell immunoglobulin like receptor, two Ig domains and short cytoplasmic tail 1)
- KRT32 (keratin 32)
- LOC100128640
- LOC285830
- LRCH3 (leucine rich repeats and calponin homology domain containing 3)
- LRP5 (LDL receptor related protein 5)
- LSM14B (LSM family member 14B)
- LYRM2 (LYR motif containing 2)
- MAGT1 (magnesium transporter 1)
- MANSC1 (MANSC domain containing 1)
- MGC5566
- MRPL44 (mitochondrial ribosomal protein L44)
- MTG1 (mitochondrial ribosome associated GTPase 1)
- NDNF (neuron derived neurotrophic factor)
- NIP7 (nucleolar pre-rRNA processing protein NIP7)
- NIPSNAP3B (nipsnap homolog 3B)
- NKAPD1 (NKAP domain containing 1)
- NMNAT2 (nicotinamide nucleotide adenylyltransferase 2)
- PDZD7 (PDZ domain containing 7)
- PIEZO2 (piezo type mechanosensitive ion channel component 2)
- PLEK2 (pleckstrin 2)
- PLEKHB1 (pleckstrin homology domain containing B1)
- PLS1 (plastin 1)
- POLD4 (DNA polymerase delta 4, accessory subunit)
- PRKCZ (protein kinase C zeta)
- RAI14 (retinoic acid induced 14)
- RGS19 (regulator of G protein signaling 19)
- RHOH (ras homolog family member H)
- RPRD2 (regulation of nuclear pre-mRNA domain containing 2)
- SCARA3 (scavenger receptor class A member 3)
- SCD5 (stearoyl-CoA desaturase 5)
- SCIN (scinderin)
- SEC61A2 (SEC61 translocon subunit alpha 2)
- SIGLEC15 (sialic acid binding Ig like lectin 15)
- SLC25A38 (solute carrier family 25 member 38)
- SLC29A3 (solute carrier family 29 member 3)
- SLC31A2 (solute carrier family 31 member 2)
- SMYD5 (SMYD family member 5)
- SNX24 (sorting nexin 24)
- STX2 (syntaxin 2)
- TLR5 (toll like receptor 5)
- TMEM168 (transmembrane protein 168)
- TMOD3 (tropomodulin 3)
- TPRA1 (transmembrane protein adipocyte associated 1)
- TRMT13 (tRNA methyltransferase 13)
- TUBA4B (tubulin alpha 4b)
- TVP23B (trans-golgi network vesicle protein 23 homolog B)
- URGCP (upregulator of cell proliferation)
- USP6 (ubiquitin specific peptidase 6)
- WASHC3 (WASH complex subunit 3)
- WASL (WASP like actin nucleation promoting factor)
- YAP1 (Yes1 associated transcriptional regulator)
- ZBTB11 (zinc finger and BTB domain containing 11)
- ZFP36 (ZFP36 zinc finger CCCH-type)
- ZNF195 (zinc finger protein 195)
- ZNF652 (zinc finger protein 652)
